Organism: Homo sapiens
Source: Harmonizome dataset LINCS L1000 CMAP Signatures of Differentially Expressed Genes for Small Molecules
Set type: small molecule perturbation
Association: gene-small molecule associations by differential expression of gene following small molecule perturbation
Measurement: gene expression by L1000 assay

Increased expression (23):
- STC2 (stanniocalcin 2)
- CBS (cystathionine beta-synthase)
- MTHFD2 (methylenetetrahydrofolate dehydrogenase (NADP+ dependent) 2, methenyltetrahydrofolate cyclohydrolase)
- PADI2 (peptidyl arginine deiminase 2)
- IFRD1 (interferon related developmental regulator 1)
- MYC (MYC proto-oncogene, bHLH transcription factor)
- TMT1A (thiol methyltransferase 1A)
- AQP3 (aquaporin 3 (Gill blood group))
- CXCL6 (C-X-C motif chemokine ligand 6)
- UGT2B28 (UDP glucuronosyltransferase family 2 member B28)
- CFB (complement factor B)
- NIBAN1 (niban apoptosis regulator 1)
- CA2 (carbonic anhydrase 2)
- MMP3 (matrix metallopeptidase 3)
- SHMT2 (serine hydroxymethyltransferase 2)
- MOCOS (molybdenum cofactor sulfurase)
- VCAM1 (vascular cell adhesion molecule 1)
- AZGP1 (alpha-2-glycoprotein 1, zinc-binding)
- PDGFC (platelet derived growth factor C)
- PHLDA1 (pleckstrin homology like domain family A member 1)
- KRT23 (keratin 23)
- IER5 (immediate early response 5)
- PXDN (peroxidasin)

Decreased expression (6):
- LMO3 (LIM domain only 3)
- MAOA (monoamine oxidase A)
- FASN (fatty acid synthase)
- CDC25A (cell division cycle 25A)
- SERPINB9 (serpin family B member 9)
- TSPAN7 (tetraspanin 7)

Set: BRD-A50737080_-666_MCF7_6.0_h_10.0_um
